Gene set: GSE133516_5_v_2_kat7_human
Species: Homo sapiens
Database: Harmonizome dataset RummaGEO Gene Perturbation Signatures
Description: rna molm13 ctrl d3 cell line wildtype days knockout day3 human vs rna molm13 kat7aid cell line human (RummaGEO, )
Study: GSE133516
Link: https://rummageo.com/term-search?q=GSE133516
Set type: gene perturbation
Association: gene-gene perturbation associations by differential expression of genes across RNA-seq samples from NCBI GEO
Measurement: gene expression by RNA-seq

Increased expression (654):
AADAT, AARSD1, ABHD11, ABHD17C, ACAD8, ACBD6, ACSBG1, ADAMDEC1, ADAMTS1, ADAMTS10, ADCYAP1R1, ADGRB3, ADSS2, AGA, AGXT, AIMP1, AIRIM, ALKAL1, ANKH, ANKRD36, ANKRD36C, ANOS1, ANP32B, AP1M2, APBB1,
APOC1, APOE, ARIH2, ARL8A, ARPC5L, ASGR2, ASNS, ASS1, ASTL, ATF5, ATG4B, ATP5ME, ATP6V1G1, B3GALT5, B4GALT6, BARX2, BATF3, BCS1L, BEND6, BEX2, BIRC7, BLVRB, BOD1, BRIX1, BTG3,
C12orf57, C1orf35, C1orf54, C1orf74, C5orf63, CA2, CACNA2D1, CACYBP, CALB2, CAMKV, CC2D2B, CCDC102B, CCDC12, CCDC142, CCDC18, CCDC59, CCL5, CCT3, CD163L1, CD274, CD9, CDC6, CDC73, CDK5RAP3, CDKL5,
CENPH, CENPL, CEP290, CFH, CHAC2, CHAMP1, CHD1L, CHI3L1, CHKA, CHMP4B, CHORDC1, CHTOP, CIBAR1, CKAP4, CKS1B, CLEC11A, CLMP, CMSS1, CNBP, COA6, COCH, COG2, COL21A1, COL6A3, COLEC11,
COMMD10, COPS7A, COX19, COX20, CPSF4, CPT1C, CREBZF, CREG1, CRISPLD1, CSTA, CT45A1, CT45A10, CT45A7, CTU2, CXCR4, CXCR5, CXXC5, CYB5A, CYP1B1, CYP46A1, CZIB, DARS2, DAW1, DCTD, DDIT3,
DDX39B, DDX55, DDX59, DEGS1, DHRS13, DHRS3, DKC1, DLGAP3, DMD, DMKN, DMPK, DNAH14, DNAH6, DNAJA4, DNAJC17, DNAJC25, DNASE2, DOLPP1, DRC8, DUSP12, DUSP14, DYNLT3, ECI1, ECI2, EEF1A2,
EEF1B2, EEF1D, EFNB2, EIF3J, EIF4EBP1, EIF5A2, ELAVL3, EMC10, EMG1, ENOSF1, ENSA, EPB41L2, ERCC1, ERFE, ERICH1, ERVK3-1, EXO1, EXO5, EXOSC5, EXOSC8, EYA1, EZR, F2R, FAM107A, FAM43A,
FAM50A, FAM76B, FAM89A, FARSB, FAU, FBL, FBXO17, FBXW10, FCRLA, FIS1, FLAD1, FLRT2, FLYWCH2, FN1, FOXD4L5, FSAF1, FST, FUBP1, FUS, FUZ, FXYD1, FZD6, FZD9, GABRA4, GALM,
GALNT15, GCH1, GCM1, GJA3, GKAP1, GLCCI1, GLRB, GLRX2, GMNN, GNL3, GORAB, GP1BB, GPHRA, GPR32, GPR35, GPR63, GPR65, GTF2IRD2B, GYPC, H2AC21, H3-5, H4C15, HAX1, HBD, HEG1,
HELLS, HERPUD1, HES6, HIGD1A, HINT2, HIP1R, HIVEP2, HMCES, HMCN1, HNRNPA1L3, HNRNPDL, HNRNPH3, HPGD, HRAS, HRC, HSD11B1, HYPK, IAH1, ICA1, IFRD1, IFRD2, IGDCC4, IKZF3, IL20RB, ILF2,
ILKAP, IMMP2L, ING5, INTS7, IRF6, IVNS1ABP, JAZF1, KANSL2, KAT7, KBTBD6, KCNJ13, KCNK13, KCTD15, KHDRBS3, KIFAP3, KLF5, KRT81, KRTCAP2, LAMC2, LGALS3, LHFPL6, LHX3, LIN9, LIPG, LOXL4,
LRRC10, LRRC3, LRRC73, LTO1, LUC7L, LUC7L3, LYAR, LYSMD1, MAGOHB, MAPK12, MARVELD3, MASP1, MAST4, MATN2, MB, MCRIP2, MDGA1, MDK, MED10, METTL1, MGST3, MIX23, MLXIPL, MMP1, MRAS,
MRPL1, MRPL13, MRPL24, MRPL55, MRPS21, MRPS26, MSANTD2, MSTO1, MSX2, MTHFD1L, MTSS1, MTUS1, MYADML2, MYBL1, MYL5, MYZAP, NAB1, NACA, NASP, NAXD, NCAPH2, NDST3, NDUFA2, NDUFAF2, NELFE,
NEXN, NFKBID, NGDN, NGRN, NMT2, NOP56, NOP58, NOX1, NPBWR1, NSUN2, NSUN5, NT5E, NUDT12, NUF2, NUPR1, NVL, NXN, ODR4, OR10A2, OR2J3, OR56A1, ORC6, ORM1, ORM2, PACC1,
PAX3, PAXX, PCDH7, PCLAF, PCSK5, PDCD5, PDGFA, PDGFB, PDRG1, PEA15, PFDN2, PFDN6, PHGDH, PHKA1, PITHD1, PLD6, PLEKHO1, PLG, PLIN2, PLLP, PMEPA1, PMF1-BGLAP, PMVK, POLR1H, POLR3C,
POLR3K, POPDC1, POPDC3, POTEB3, PPP1R14C, PPP1R27, PQBP1, PRDX5, PRELP, PRL, PRPF19, PRPF3, PRPF38B, PRPF39, PRR3, PSMC3IP, PSMD4, PTBP2, PTGDS, PTP4A3, PTPRCAP, PUM3, PYCR1, PYCR2, RAB20,
RABGGTB, RARG, RASIP1, RASL10A, RBM11, RBM34, RBM39, RBM8A, RCN1, RCOR3, RETREG1, RFC4, RGMB, RGS1, RGS16, RHOBTB1, RHOH, RIOK1, RIOX2, RMDN2, RNASEH1, RNF130, RNF187, RP9, RPF2,
RPIA, RPL10A, RPL11, RPL12, RPL14, RPL17-C18orf32, RPL18, RPL21, RPL22, RPL23, RPL23A, RPL26, RPL27, RPL28, RPL29, RPL3, RPL30, RPL31, RPL32, RPL34, RPL35, RPL35A, RPL36A, RPL36A-HNRNPH2, RPL37,
RPL37A, RPL38, RPL39, RPL5, RPL6, RPL7, RPL7A, RPL9, RPLP1, RPLP2, RPP21, RPS10, RPS11, RPS12, RPS13, RPS14, RPS15A, RPS16, RPS17, RPS18, RPS19, RPS21, RPS23, RPS24, RPS25,
RPS27, RPS27A, RPS29, RPS3, RPS3A, RPS4X, RPS4Y1, RPS5, RPS6, RPS8, RPS9, RPSA2, RRP15, RRP9, RSL1D1, RSL24D1, RSRP1, RUSC1, RXYLT1, S100A1, S100A11, S100A12, S100A13, S100P, SACK1A,
SBDS, SCAF1, SCCPDH, SCN2A, SDE2, SDR42E1, SELENOK, SELENOP, SERPINH1, SESTD1, SET, SETD6, SF3B6, SGCB, SHISA3, SIRT7, SLAMF7, SLC12A3, SLC16A4, SLC19A2, SLC25A28, SLC25A37, SLC25A4, SLC27A5, SLC35F4,
SLC3A2, SLC6A14, SLX9, SMAD1, SMOX, SNAPC5, SNRPD2, SNRPE, SNX25, SOBP, SPATS2L, SPIB, SPNS1, SPOCK3, SQSTM1, SRD5A1, SREK1, SRGAP1, SRSF10, SRSF11, SRSF5, SRSF6, SRSF7, SSB, SSBP2,
SSC4D, SSX4, SSX4B, ST20-MTHFS, ST6GALNAC3, STAB2, STK31, SULT1A3, SURF2, SYCP2, TAF1A, TAF1D, TAF5L, TATDN1, TBCA, TBCE, TEAD1, TEDC2, TELO2, THRB, TIMM23B, TIPE3, TMC4, TMEM18, TNFAIP8L2-SCNM1,
TNFRSF12A, TOMM20, TOR3A, TPD52, TPM3, TPRG1, TPT1, TRA2A, TRAIP, TRIB2, TRIM11, TRMT13, TRMT6, TSEN15, TSHZ2, TSNAX, TSPAN3, TTC13, TUBA8, TUSC1, TWIST1, TXN2, U2AF1, U2AF1L4, UBB,
UBE2C, UBE2G2, UBE2Q1, UBE2T, UCHL5, UCK2, UFM1, UPF3B, UQCC5, USP25, UTP11, UTP25, UXT, VCPKMT, VPS72, WDR74, WNT10B, WNT11, WWC2, XAGE1A, YOD1, ZACN, ZBTB8A, ZC3H8, ZDBF2,
ZIC1, ZNF117, ZNF138, ZNF14, ZNF222, ZNF234, ZNF273, ZNF281, ZNF304, ZNF32, ZNF345, ZNF354A, ZNF518B, ZNF519, ZNF532, ZNF547, ZNF548, ZNF566, ZNF678, ZNF711, ZNF736, ZNF790, ZNF827, ZNF90, ZNG1A,
ZNG1C, ZNG1E, ZNG1F, ZRANB2
